Organism: Homo sapiens
Source: Enrichr library LINCS L1000 Chem Pert
Set type: genes differentially expressed after treatment with a drug or compound
Resource: https://clue.io/

Up-regulated or higher (45):
ALDH5A1 APOD BGN BIK CYTL1 DDAH1 EIF2S3 EIF5A ENPP1 ENPP4 F2RL1 FOLR1 GOLGA8B GRB7 GUSBP3 HLA-DPA1 HLA-DRA HMGA1 IFI6 IFITM1 IGFBP7 IRS2 LETMD1 LOC100505650 MET
MFAP5 NET1 NT5E OPHN1 PCOLCE PLCB4 PRAME PTPRO RAB11FIP1 RGS10 RGS5 RPL36 RUBCNL SCD5 SPOCK1 ST3GAL5 TFPI2 TYRP1 XIST ZNF277

Down-regulated or lower (31):
ABHD4 AKR1C1 AKR1C2 ALDOC CCNE2 CHST15 CXCL9 DDIT4 ELL2 GNA15 HPSE HSPA14 HSPA1A IL1R2 KRT14 KRT5 LPL MLLT11 MMP12 NUSAP1 RGS2 RIT1 SERPINA3 SFN SLC2A3
STK10 SYNM TF TJP2 YME1L1 YTHDF1

Gene set: LJP006 A375 24H-OSI-027-0.37
